# Rna-Seq Mouse Duodenum GSE141985 1

Organism: Mus musculus
Source: Enrichr library RNAseq Automatic GEO Signatures Mouse
Set type: genes differentially expressed between conditions of a GEO RNA-seq study

Up-regulated or higher (250):
2010003K11Rik, 2310057J18Rik, 5031439G07Rik, 9130008F23Rik, Abcb10, Abhd5, Acot7, Ada, Adap2, Adgrl3, Adipoq, Aff4, Agps, Ahctf1, Aktip, Alas1, Aldh4a1, Amy2a5, Ank3, Anxa10, Aplp1, Apoa4, Areg, Arhgap12, Arhgap42,
Arhgef3, Asap1, Ate1, Atosb, Atp2b1, Azin1, B3galt5, Bach1, Bcas1, Bin1, Bkgd, Bzw1, Ca2, Capg, Ccl20, Ccng2, Cd79b, Cdc14a, Ces2a, Chka, Chmp1b, Cidec, Cldn18, Cldn2, Cldn4,
Clec2d, Clec2e, Clk1, Clu, Cntnap1, Col3a1, Cpn2, Crlf3, Ctse, Ctsl, Cul1, Cybrd1, Cyp24a1, Cyp2b10, Cyp2c55, Cyp51, Ddhd2, Dnajb9, Dot1l, Dusp6, Ecel1, Eepd1, Endod1, Epha2, Ephx1,
Eps8, Etnk1, Fabp5, Fam114a1, Fam43a, Far1, Fdft1, Fdps, Fgd6, Fgl2, Fos, Fut2, Gadd45b, Galnt10, Gcnt3, Gga3, Gkn1, Gkn2, Gkn3, Glt28d2, Gm7008, Gpbp1l1, Gprc5a, Gramd1c, Gstm1,
Gstm3, H2-T13, Herc4, Hmgcr, Hmgcs1, Hopx, Icosl, Idh1, Idi1, Ido1, Ifi27l2a, Ifit1bl2, Ifrd1, Igha, Ighv1-19, Ighv1-55, Igkv19-93, Igkv9-124, Insig1, Insig2, Ireb2, Isg15, Itgav, Itpkc, Jun,
Kdm7a, Klf10, Klf6, Krt8-ps, Lama3, Ldlr, Lpar1, Lratd1, Lrrfip1, Lss, Mafk, Mal, Mecom, Mfsd2a, Micall2, Mideas, Mob1b, Mtss1, Muc5ac, Mvd, N4bp2, Naip1, Ncoa4, Nfkbiz, Nktr,
Nlrc4, Nt5c2, Id3, Ormdl3, Oxr1, Parp12, Pcx, Pdlim2, Pdp1, Pdx1, Pgap1, Pgc, Pkp1, Plin3, Pparg, Ppp1r14d, Ppp1r15b, Prss30, Ptpn21, Ptprj, Rab11fip3, Rab27a, Rasa2, Reg3b, Reg3g,
Resf1, Retreg1, Rnasel, Rsad2, Rsrp1, Rybp, S100g, Sack1g, Scd1, Sdc1, Sdcbp2, Secisbp2l, Sertad1, Shmt1, Skil, Slc23a4, Slc28a2, Slc30a1, Slc30a10, Slc30a2, Slc34a2, Slc35f2, Slc37a2, Slfn2, Smchd1,
Smcr8, Snx10, Soat1, Socs3, Spns2, Spon2, Sprr2a1, Sprr2a2, Sprr2a3, Sptssb, Sqle, Srpk1, Srsf5, Stard5, Styk1, Suz12, Tbx3, Tc2n, Tcim, Tes, Tfcp2l1, Tff1, Tff2, Tgfbr2, Tifa,
Tlcd2, Tmem229b, Tmf1, Tnfsf13b, Tnk2, Tob1, Top2b, Trim15, Trim40, Trim47, Ttc39b, Tubb2a, Ubd, Ugt2b38, Vegfa, Vps37b, Vsir, Vstm5, Wdfy1, Wfdc18, Ythdc2, Zbp1, Zc3h12a, Zfp239, Zfp638

Down-regulated or lower (250):
2810459M11Rik, Aadac, Abcg8, Abhd12, Acsl6, Actg2, Adh4, Adh6a, Adh7, Ak3, Akr1c12, Akr1c13, Akr1c14, Akr1c19, Aldh1a1, Aldh1a7, Aldoa, Amn, Anapc5, Angptl4, Ankrd13a, Anxa13, Arg2, Atp6v0c, B3gnt7,
B4galnt1, BC005537, BC089597, Bche, Bsg, C1qtnf12, Ca9, Casp6, Cd302, Cda, Cdc42ep2, Cdipt, Cdk16, Cds1, Cdx1, Cers2, Cers4, Ces1d, Ces1e, Ces1f, Ces1g, Ces2e, Chchd7, Chpt1, Chst4,
Cisd3, Cldn15, Clptm1, Coq8a, Cox20, Ctss, Cyc1, Cyp2c29, Cyp2d26, Cyp2j6, Cyp2s1, Cyp4b1, Ddc, Des, Dgat1, Dglucy, Dhrs11, Dio1, Eif3h, Eif3l, Entpd6, Fabp1, Fam234a, Fam234b, Fam53b,
Frat1, Frat2, Fut8, G6pc1, Gcat, Gclc, Gde1, Gdpd1, Glo1, Gltp, Gm10177, Gm1123, Gm20730, Gm29216, Gpaa1, Gphr, Gpr151, Gpx2, Grhpr, Gsta1, Gstm6, Guca2a, Gzma, H2-DMb1, Hba-a1,
Hba-a2, Hbb-bs, Hexb, Hmga1, Homer2, Hpgd, Hsd17b13, Hsd17b6, Hsd3b3, Ifi30, Ighv1-43, Ighv8-8, Igkv12-89, Igkv3-10, Igkv3-12, Igkv3-5, Igkv3-9, Igkv6-17, Igkv6-23, Il17rc, Krt19, Lad1, Laptm4b, Lclat1, Lpcat3,
Lrp1, Lypd8l, Man2b1, Mapkapk2, Mboat7, Mrpl4, Mrpl42, Ms4a10, Ms4a8a, mt-Co1, mt-Co3, mt-Cytb, mt-Nd1, mt-Nd2, mt-Nd4, mt-Nd4l, mt-Nd5, mt-Nd6, Mt2, Muc17, Muc2, Nampt, Nat8, Nat8f1, Ncln,
Ndrg2, Ndufv2, Nomo1, Nqo1, Ntn4, Otop3, Pdss1, Pgam1, Pgd, Pigq, Pigt, Pla2g12b, Plp2, Plpp1, Ppme1, Ppp1r1b, Praf2, Prdx3, Prdx6, Prelid1, Prxl2a, Pycard, Rack1, Rdh7, Rdh9,
Reep6, Reg3a, Retsat, Rnd2, Rpl28-ps1, Rpl39-ps1, Rplp0, Rpn2, Rps26, Rps3a1, Rps4x, Rps5, Rpsa-ps10, Rxra, Sae1, Cd36, Scoc, Sema4g, Sephs2, Sesn1, Slc16a9, Slc19a3, Slc22a1, Slc25a39, Slc26a3,
Slc2a5, Slc30a4, Slc35b1, Slc35e2, Slc35e3, Slc35h1, Slc39a5, Slc44a3, Slc46a1, Slc47a1, Slc4a5, Slc4a7, Slc51a, Slc5a4b, Slc67a1, Slc6a20a, Sowaha, Sst, Syna, Tagln2, Tbc1d13, Tex261, Thra, Tldc2, Tle5,
Tm6sf2, Tmem117, Tmem120a, Tmem19, Tmem252, Tmem253, Tmem45b, Tmem98, Tspan8, Txn2, Ube2m, Ube3b, Ucp2, Ugt1a6a, Ugt1a7c, Ugt1a9, Ugt2a3, Ugt2b34, Ugt2b35, Ugt2b5, Vat1, Vmp1, Wdtc1, Ybx1, Zdhhc3

Study: GSE141985
